Gene list: Ap4 Myc-Regulated Cyclic Re-Entry GSE80669 1
Species: Mus musculus
Database: Enrichr library RNAseq Automatic GEO Signatures Mouse
Study: GSE80669
Set type: genes differentially expressed between conditions of a GEO RNA-seq study

Up-regulated or higher (250):
1810010H24Rik, 3425401B19Rik, 9430038I01Rik, 9930022D16Rik, Abca3, Acbd5, Ackr4, Ada, Adhfe1, AI314180, Akap12, Akt1, Amz2, Anxa2, Arhgap11a, Arhgef39, Arl5c, Aspm, Atad1, Atf3, Azin1, Baiap2l1, Bcl2l14, Bcl7a, Blvrb,
Bnip2, Bpgm, Bptf, Brd8, C1galt1, C2cd2l, Calm2, Cat, Ccdc92, Cdc14b, Cdc25b, Cdc42ep3, Cdc7, Cdkn3, Cecr2, Cenpe, Cenpf, Cenpl, Cep164, Cep55, Chp1, Ckap2l, Ckap5, Cmpk1, Coro1c,
Cpne5, Cpsf2, Ctdsp2, Cxcr4, Dcaf12, Dck, Ddah2, Dnase1, Dnmt1, Dusp5, Dynlt3, E2f2, Ect2, Ehd3, Ehf, Eml6, Emp2, Endou, Enpp1, Entpd5, Esco2, Fam107b, Fam117a, Fam20b, Fam216a,
Fancm, Fcho2, Fgd6, Fgf11, Fundc1, Gadd45b, Gcsam, Gm15897, Gm6525, Gm8848, Gna13, Gopc, Gpd1l, Gpsm2, Gse1, Gtf2a2, Gxylt1, H1f0, H1f10, H2ax, H2az2, Hcfc2, Helq, Hfm1, Hipk3,
Hjurp, Hmces, Hpgds, Hspa2, Dap, Ift22, Inpp5b, Itgb3, Kif4, Knstrn, Krt222, Lbr, Lefty1, Lgr5, Lig4, Lipc, Lmo4, Lmo7, Lpp, Lsm14a, Man2a1, Map1s, Map3k15, Mastl, Mbd2,
Mbd4, Mcoln2, Mctp2, Med13l, Mis18bp1, Mki67, Mnd1, Mocos, Mprip, Mrip-ps, Msh3, Mtf2, Mtmr12, Mybpc2, Myl4, Myom1, N4bp3, Ndc80, Neil1, Nek2, Ngly1, Nlrx1, Nsf, Nuf2, Nuggc,
Nusap1, Optn, Otub2, Pafah1b3, Palm, Parpbp, Pck2, Pcyox1, Pcyt1b, Pde2a, Pde3b, Pdlim3, Pfkfb1, Phf19, Phf6, Pif1, Pimreg, Pipox, Pkig, Plb1, Plcd3, Plxnb2, Pola1, Polh, Polr2g,
Pou2af1, Pou2f1, Ppp2r5a, Ppp4r2, Pptc7, Prps2, Psip1, Ptgr1, Pyroxd1, Racgap1, Rad21, Ranbp9, Rapgef3, Rassf6, Rbl1, Rcor1, Rdm1, Reln, Rere, Ret, Rev3l, Rgcc, Rrm2b, Rsph1, S1pr2,
Scaf11, Scn11a, Scn8a, Selenop, Serinc5, Sft2d2, Sh2b2, Sin3a, Slamf7, Rfc1, Slc1a5, Slc36a4, Slc41a2, Slc66a3, Slco4a1, Slx4, Smagp, Smarca4, Smchd1, Spns3, Ssx2ip, Stil, Stk26, Tas1r3, Tcea1,
Tedc1, Tgfbr1, Tifa, Tirap, Tmem131l, Tmt1a, Tnnt3, Top2b, Trim2, Troap, Trp53i11, Trpc4ap, Txndc11, Uap1, Ube2h, Ube2j1, Umad1, Uprt, Usp2, Vps45, Whrn, Xrcc1, Zfat, Zfp54, Zfp710

Down-regulated or lower (250):
2610524H06Rik, Abhd11, Abhd12, Ackr2, Actr3b, Adam19, Adora2a, Adpgk, Ahcyl2, Aldh1b1, Aplp2, Arap2, Arhgap24, Arid5a, B2m, B4galnt1, B4galt1, BC028528, Bcl2, Bcl2a1b, Bcl2a1d, Bcl3, Bhlhe40, Bid, Birc3,
Bmyc, Calr, Capg, Carmil1, Casp4, Ccdc166, Ccnd2, Ccr7, Cd40, Cd5, Cd52, Cd68, Cd82, Cd83, Cdh17, Cfp, Chst10, Cib1, Ckap4, Cln5, Clptm1l, Cmtm3, Cnpy3, Colgalt1, Commd3,
Cryl1, Ctdnep1, Ctsb, Ctsc, Ctsz, Cyb5a, Cyba, Cyfip1, Czib, Def8, Derl3, Dhcr7, Dhrs7, Dnmt3a, Dok2, Dpm1, Dusp10, Dusp7, Eci2, Eef1akmt1, Egr2, Ehd1, Eloa, Emp3, Entpd4,
Erp29, Faap100, Fcer2a, Fcrl5, Ffar2, Fgd2, Ftl1, Ftl1-ps1, Fxyd5, Gaa, Gadd45g, Galnt6, Gimap4, Gimap5, Gimap7, Gm6637, Gns, Gpr132, Gpr183, Gpr65, Grap, Grn, Gstt1, Gstt2, Gstt3,
Gypc, H2-K1, H2-Q6, H2-Q7, H2-T23, Havcr1, Heg1, Hivep3, Hsp90b1, Iah1, Id2, Ier2, Ifi30, Ifi47, Ifngr2, Ift140, Ikbke, Il27ra, Il2rg, Il4i1, Il9r, Immp2l, Inka1, Ints4, Irf2bp2,
Irf4, Irgm1, Itm2c, Jak3, Junb, Kcnab2, Lilrb4a, Lime1, Ly6a, Ly6d, Ly86, Lyst, Macir, Mapkapk3, Marcks, Matcap1, Mccc1, Mien1, Mtdh, Mtln, Mvd, Mvp, Myl12a, Myo7a, Napsa,
Ncf1, Neurl2, Nfkb2, Nfkbia, Nfkbid, Nfkbie, Niban3, Npc2, Nr4a1, Nrros, Nsmf, Nucb1, Pdia4, Pdlim1, Pepd, Pes1, Phf11a, Pik3r6, Plac8, Plbd1, Plk3, Plpp1, Plscr1, Plxnd1, Pnpo,
Ppib, Prag1, Prkab2, Prxl2a, Prxl2b, Psme1, Rab35, Relb, Relt, Rilpl2, Rogdi, Rpl36-ps3, Rrad, Rrbp1, Rsu1, Runx3, Ryr1, S1pr3, Samsn1, Cd36, Sdc4, Selenof, Selenos, Sema4a, Serpina3g,
Serpinb9, Sh2d2a, Sh3tc1, Slamf1, Slc17a9, Slc25a19, Slc25a35, Slc29a3, Slc2a1, Slc2a3, Slc2a6, Slc35h1, Slc39a10, Slfn2, Slpi, Smim3, Snx11, Snx5, Sri, Ssr4, St3gal6, St8sia6, Sting1, Stx11, Sub1,
Surf2, Syngr2, Tagap, Tapbp, Tbc1d17, Tbx21, Thumpd3, Tle3, Tlr7, Tm7sf3, Tmem154, Tnfaip3, Tnfrsf22, Tpst2, Trabd2b, Triap1, Tspan31, Unc13d, Xaf1, Zbtb32, Zc4h2, Zdhhc13, Zfp28, Zfp362, Zyx
